BRDT
Homo sapiens, CM4AI KOLF21J CRISPRi Gene Perturbation Atlas, Harmonizome

Up-regulated genes (215):
ACRBP ADAM12 ADPGK ADRA2A AMER2 ANKRD18A ANPEP APOA2 ARC ARID4B ARMC12 ASGR2 ASIP BRI3BP BTLA C16orf54 C17orf78 C1orf167 C1orf185 C2orf72 C3orf80 C6orf118 CAPN9 CARF CASS4
CCDC17 CCR9 CD101 CD19 CD274 CD8B CDC42EP2 CDH7 CDKN2B CELA3B CFAP47 CFAP53 CFAP74 CHST5 CHTF8 CIMIP6 CLDN2 CNTNAP3 COPRS COX8C CRYBB2 CXCL13 DCHS1 DDRGK1 DES
DHH DPRX ELAVL4 F5 FAM186A FBXO40 FCN3 FGF19 FIBIN FUT8 FXYD2 FYB1 GABRR2 GDF6 GDF9 GDPD3 GFRA3 GHDC GJB1 GJD3 GNA15 GOLGA8H GREP1 GRIN1 GRIN3A
GSG1L GSTT4 HAT1 HEATR4 HES4 HLA-DRB5 HSPA1L IAPP IFNAR2 IL10RA IL12A IRAK1 IRX4 ISL1 KCNA5 KCNE4 KCNJ15 KCNJ8 KIAA1671 KLHL1 KLHL41 KLRF2 KRT17 LASP1NB LMO1
LOC107986837 LOC122526780 LRRC10B LRRC14 LRRC31 LRRC61 MAB21L2 MAGIX MAST4 MCCD1 MINDY4B MIP MLANA MOG MORC1 MOSPD1 MRPL28 MSX2 MUC13 MYADML2 MYH13 MYL9 MYOT NFKBIB NLRP7
NOXO1 NPAS4 NPFF NPIPA5 NPM2 NUP42 NXPH4 OAZ3 ODAD1 OLFM4 OR51I2 PADI1 PCDHGA12 PCP2 PHGDH PPP1R3C PPP2R3B PRAP1 PROX1 PRR20G PSG9 PTGFR PTPRU RADIL RGPD3
RGS17 RIPK4 RP1 RRH RTN4RL1 S100B SAP30L SCGB2B2 SEL1L2 SERPINB7 SLC22A11 SLC22A7 SLC30A5 SLC38A11 SLC38A8 SLX1B SNPH SOX30 SPACDR SPTBN5 SPX SRL STX7 SUPT20HL1 SYCP3
TAS2R19 TBATA TDRD6 TEKTL1 TEX19 TGM1 THTPA TMEM107 TMEM212 TMEM45A TMEM45B TMEM71 TMEM86A TMEM86B TMEM87B TNFRSF10C TNFRSF17 TNFSF8 TOPAZ1 TP53INP2 TPD52 TPPP3 TRPA1 UPK3A UTS2R
VTN WDR88 WFDC13 WFDC6 XCL1 XCR1 XPO7 XPOT ZBTB16 ZNF207 ZNF441 ZNF518A ZNF804A ZNF831 ZSCAN23
